Gene list: CPC006 PC3 6H-BRD-K28907958-11.1
Species: Homo sapiens
Database: Enrichr library LINCS L1000 Chem Pert
Set type: genes differentially expressed after treatment with a drug or compound
Resource: https://clue.io/

Up-regulated or higher (59):
IFT81 LAP3 GRIK1 DNAH6 CLEC11A CDH3 BTF3P11 APOE UBQLN2 C6orf62 DKFZP434A062 KCND3 CEP76 CCDC91 IFI44L BTBD3 EMC7 CNOT3 EN1 NUBP2 ARSD ASRGL1 ARHGAP35 UBE2C CNOT8
CCDC81 AGO2 DICER1 CALY NOTCH1 NPHP4 APEH PTMA NRP2 CCND1 ARID5B IDUA CCL25 WWOX ENTREP3 COPZ2 ARHGAP33 ANO10 ESR1 CCR9 PTK2B CAPN1 SMNDC1 ADH5 NOS3
PHKB AP2S1 HOMER2 SLC27A3 TNK2 C2CD5 NAXD EIF1AX DPT

Down-regulated or lower (22):
DHRS2, LINC01565, EGFR, ATP5MJ, PDE4DIP, CNIH1, CDKL5, DEGS1, BTN3A1, STAT5B, XPNPEP1, RUVBL1, TFDP1, XPNPEP2, RPN1, DAXX, PSME2, DCTN5, GABRR2, B4GALT7, LSR, HROB
